# CPC001 VCAP 24H-trichostatin a-10.0

Organism: Homo sapiens
Source: Enrichr library LINCS L1000 Chem Pert
Set type: genes differentially expressed after treatment with a drug or compound
Resource: https://clue.io/

Up-regulated or higher (173):
AASS ABCC8 ACAA2 ACAD8 ACAT2 ADAM17 ADH5 ADRA1A AHCYL2 AKAP9 AKR1C2 AKR1C3 ALDOB ALMS1 ANK1 ANK2 ANP32A APLP1 APMAP APOE ARHGEF10 ATP2B1 ATP5MJ ATP6V0E1 AURKA
AZGP1 BAP1 BCL7C BEST2 BMP1 BZW1 C11orf71 C1QA C1QB CALCRL CAPRIN1 CCDC59 CCKAR CCKBR CCNA1 CCND2 CDC14B CEP170 CHMP1B CHMP6 CHRDL1 CLEC16A CNPY2 COL1A1 COPZ1
CORO1A CREB3L1 CREBBP CTSS CYP39A1 DCAF8 DDX27 DHRS12 DICER1 DLEC1 DNAH6 DNMT3L DOCK6 DPF2 DPM3 DR1 DTNA EDEM2 EHD2 EI24 EIF3J ENPP1 EPB41L1 EPHA3 EPS15
EPS8 EPS8L1 FAM234B FLNA FLT1 FOSL2 FOXC2 GADD45A GAP43 GDF10 GHR GLI2 GLO1 GNAT1 GPD2 GTF2E2 GTF2H2B HADHA HAVCR1 HDC HIGD1B HLA-DRA HNF4G HSPH1 IFNA2
IL16 IL6ST IMPG1 IPO9 ISL1 ITCH ITGA2B ITGB3 JAK3 KAT7 KATNA1 KHDRBS3 KRT84 LGALS4 LOC100508797 LSM14A MAP3K4 MEAK7 MELK MFF MIS18A MRPL33 NFIB NOTCH1 NPAS2
NPBWR2 NR0B1 NR2F6 NUSAP1 OPRM1 OSGIN1 PAGR1 PIGH PLPBP PMP22 PMPCA PNP PPP1CC PPP1R15A PRCP PRG4 PRKCQ PRPH PRY PSEN2 PTK2B PTMA PTPN21 RAB3GAP2 RASA1
RFC5 RGS5 RHOV SLC17A7 SLC25A14 SLCO5A1 SNHG20 SPAG7 ST3GAL6 STUM TANK TBC1D1 TCP10L3 TCP11L1 TEX41 TGFBR2 TIMP2 TMEM230 TMEM97 TRPM3 WASHC3 WWC2 ZNF586

Down-regulated or lower (145):
- ACSBG1 (acyl-CoA synthetase bubblegum family member 1)
- ACSL5 (acyl-CoA synthetase long chain family member 5)
- ACTB (actin beta)
- ADGRE5 (adhesion G protein-coupled receptor E5)
- ADORA3 (adenosine A3 receptor)
- AGK (acylglycerol kinase)
- AKT1 (AKT serine/threonine kinase 1)
- AMH (anti-Mullerian hormone)
- ANKRD36BP2 (ankyrin repeat domain 36B pseudogene 2)
- ANXA2P3 (annexin A2 pseudogene 3)
- ARHGAP25 (Rho GTPase activating protein 25)
- ARL4C (ARF like GTPase 4C)
- ART3 (ADP-ribosyltransferase 3 (inactive))
- ASAP2 (ArfGAP with SH3 domain, ankyrin repeat and PH domain 2)
- ASGR1 (asialoglycoprotein receptor 1)
- ASGR2 (asialoglycoprotein receptor 2)
- ASIC3 (acid sensing ion channel subunit 3)
- ATP2A3 (ATPase sarcoplasmic/endoplasmic reticulum Ca2+ transporting 3)
- ATP2B4 (ATPase plasma membrane Ca2+ transporting 4)
- ATP6V0C (ATPase H+ transporting V0 subunit c)
- ATP8B2 (ATPase phospholipid transporting 8B2)
- AURKA (aurora kinase A)
- B3GALT1 (beta-1,3-galactosyltransferase 1)
- BABAM2 (BRISC and BRCA1 A complex member 2)
- BAD (BCL2 associated agonist of cell death)
- BAMBI (BMP and activin membrane bound inhibitor)
- BLK (BLK proto-oncogene, Src family tyrosine kinase)
- BLOC1S1 (biogenesis of lysosomal organelles complex 1 subunit 1)
- BNC2 (basonuclin zinc finger protein 2)
- BRD3 (bromodomain containing 3)
- BRD4 (bromodomain containing 4)
- BTN3A1 (butyrophilin subfamily 3 member A1)
- C1orf56 (chromosome 1 open reading frame 56)
- C2CD2 (C2 calcium dependent domain containing 2)
- CADM4 (cell adhesion molecule 4)
- CAPN1 (calpain 1)
- CAPN2 (calpain 2)
- CASKIN2 (CASK interacting protein 2)
- CASP6 (caspase 6)
- CCNH (cyclin H)
- CD24 (CD24 molecule)
- CD4 (CD4 molecule)
- CDC42EP2 (CDC42 effector protein 2)
- CDKN2D (cyclin dependent kinase inhibitor 2D)
- CDV3 (CDV3 homolog)
- CES3 (carboxylesterase 3)
- CETN3 (centrin 3)
- CHIC2 (cysteine rich hydrophobic domain 2)
- CHM (CHM Rab escort protein)
- CLINT1 (clathrin interactor 1)
- CNGB1 (cyclic nucleotide gated channel subunit beta 1)
- CNOT6 (CCR4-NOT transcription complex subunit 6)
- CPNE1 (copine 1)
- CRHR2 (corticotropin releasing hormone receptor 2)
- CRIPT (CXXC repeat containing interactor of PDZ3 domain)
- CRISP3 (cysteine rich secretory protein 3)
- CROCC (ciliary rootlet coiled-coil, rootletin)
- CSNK1G1 (casein kinase 1 gamma 1)
- CSNK2A2 (casein kinase 2 alpha 2)
- CTNND1 (catenin delta 1)
- CYP1A1 (cytochrome P450 family 1 subfamily A member 1)
- DAXX (death domain associated protein)
- DCAF7 (DDB1 and CUL4 associated factor 7)
- DDX43 (DEAD-box helicase 43)
- DDX51 (DEAD-box helicase 51)
- DIAPH1 (diaphanous related formin 1)
- DICER1 (dicer 1, ribonuclease III)
- DKK3 (dickkopf Wnt signaling pathway inhibitor 3)
- DLGAP4 (DLG associated protein 4)
- DLK2 (delta like non-canonical Notch ligand 2)
- DNAJB5 (DnaJ heat shock protein family (Hsp40) member B5)
- DOK1 (docking protein 1)
- DUSP3 (dual specificity phosphatase 3)
- EAF2 (ELL associated factor 2)
- EFCAB14 (EF-hand calcium binding domain 14)
- EIF1 (eukaryotic translation initiation factor 1)
- EPRS1 (glutamyl-prolyl-tRNA synthetase 1)
- ERLIN1 (ER lipid raft associated 1)
- ETS2 (ETS proto-oncogene 2, transcription factor)
- FBXO11 (F-box protein 11)
- FGFR2 (fibroblast growth factor receptor 2)
- G6PC2 (glucose-6-phosphatase catalytic subunit 2)
- GAR1 (GAR1 ribonucleoprotein)
- GID8 (GID complex subunit 8 homolog)
- GLOD4 (glyoxalase domain containing 4)
- GPR161 (G protein-coupled receptor 161)
- HLA-DMA (major histocompatibility complex, class II, DM alpha)
- IFNA14 (interferon alpha 14)
- INF2 (inverted formin 2)
- ING1 (inhibitor of growth family member 1)
- ITGA4 (integrin subunit alpha 4)
- KARS1 (lysyl-tRNA synthetase 1)
- KCNK15 (potassium two pore domain channel subfamily K member 15)
- LILRB3 (leukocyte immunoglobulin like receptor B3)
- LINC01565 (long independently transcribed non-coding RNA 1565)
- LYRM1 (LYR motif containing 1)
- ME2 (malic enzyme 2)
- MOG (myelin oligodendrocyte glycoprotein)
- MSH6 (mutS homolog 6)
- MTFR1 (mitochondrial fission regulator 1)
- MYL9 (myosin light chain 9)
- NAV2 (neuron navigator 2)
- NIBAN1 (niban apoptosis regulator 1)
- OLFML2B (olfactomedin like 2B)
- OXCT1 (3-oxoacid CoA-transferase 1)
- P2RY13 (purinergic receptor P2Y13)
- POLR1HASP (POLR1H antisense, pseudogene)
- PROS1 (protein S)
- RACK1 (receptor for activated C kinase 1)
- RFX5 (regulatory factor X5)
- RIDA (reactive intermediate imine deaminase A)
- RPL39L (ribosomal protein L39 like)
- SLC25A46 (solute carrier family 25 member 46)
- SLC35F2 (solute carrier family 35 member F2)
- SMNDC1 (survival motor neuron domain containing 1)
- SNCA (synuclein alpha)
- SPTAN1 (spectrin alpha, non-erythrocytic 1)
- SRC (SRC proto-oncogene, non-receptor tyrosine kinase)
- TATDN2 (TatD DNase domain containing 2)
- TIMM17B (translocase of inner mitochondrial membrane 17B)
- TMEM242 (transmembrane protein 242)
- TOP2A (DNA topoisomerase II alpha)
- TRAPPC6A (trafficking protein particle complex subunit 6A)
- TUBB6 (tubulin beta 6 class V)
- UBE3B (ubiquitin protein ligase E3B)
- ULK2 (unc-51 like autophagy activating kinase 2)
- VPS72 (vacuolar protein sorting 72 homolog)
- YRDC (yrdC N6-threonylcarbamoyltransferase domain containing)
- ZNF783 (zinc finger protein 783)
- ZNF787 (zinc finger protein 787)
- ZNF79 (zinc finger protein 79)
- ZNF821 (zinc finger protein 821)
- ZNF83 (zinc finger protein 83)
- ZNF839 (zinc finger protein 839)
- ZNF862 (zinc finger protein 862)
- ZNHIT2 (zinc finger HIT-type containing 2)
- ZNHIT3 (zinc finger HIT-type containing 3)
- ZNHIT6 (zinc finger HIT-type containing 6)
- ZNRF4 (zinc and ring finger 4)
- ZP2 (zona pellucida glycoprotein 2)
- ZPBP (zona pellucida binding protein)
- ZSCAN12 (zinc finger and SCAN domain containing 12)
- ZSCAN16 (zinc finger and SCAN domain containing 16)
- ZYX (zyxin)
- ZZEF1 (zinc finger ZZ-type and EF-hand domain containing 1)
